Gene set: Genes Changed By 0.32 Mg/Kg PDE10A Inhibitor In Striatum Of HdhQ175 Mice GSE89505
Species: Homo sapiens
Database: Enrichr library HDSigDB Human 2021
Study: GSE89505
Set type: gene signatures collected for Huntington's disease research
Resource: https://www.hdinhd.org/

Genes (118):
- ACSBG2 (acyl-CoA synthetase bubblegum family member 2)
- ACTRT3 (actin related protein T3)
- ADRB1 (adrenoceptor beta 1)
- AGER (advanced glycosylation end-product specific receptor)
- AMIGO3 (adhesion molecule with Ig like domain 3)
- ARL13A (ARF like GTPase 13A)
- ASB10 (ankyrin repeat and SOCS box containing 10)
- BATF3 (basic leucine zipper ATF-like transcription factor 3)
- BCL2L15 (BCL2 like 15)
- BLK (BLK proto-oncogene, Src family tyrosine kinase)
- BTNL2 (butyrophilin like 2)
- BTNL9 (butyrophilin like 9)
- CCDC188 (coiled-coil domain containing 188)
- CCDC198 (coiled-coil domain containing 198)
- CCR3 (C-C motif chemokine receptor 3)
- CD300LD (CD300 molecule like family member d)
- CD300LF (CD300 molecule like family member f)
- CDC34 (cell division cycle 34, ubiquitin conjugating enzyme)
- CEBPE (CCAAT enhancer binding protein epsilon)
- CEP295NL (CEP295 N-terminal like)
- CLEC9A (C-type lectin domain containing 9A)
- CLRN3 (clarin 3)
- COX7B2 (cytochrome c oxidase subunit 7B2)
- CYP26A1 (cytochrome P450 family 26 subfamily A member 1)
- CYP2D6 (cytochrome P450 family 2 subfamily D member 6 (gene/pseudogene))
- CYP2D7 (cytochrome P450 family 2 subfamily D member 7 (gene/pseudogene))
- DMTF1 (cyclin D binding myb like transcription factor 1)
- DSG1 (desmoglein 1)
- DUSP2 (dual specificity phosphatase 2)
- ECI2 (enoyl-CoA delta isomerase 2)
- FBXO39 (F-box protein 39)
- FRK (fyn related Src family tyrosine kinase)
- FSCN2 (fascin actin-bundling protein 2, retinal)
- GJB5 (gap junction protein beta 5)
- GPR19 (G protein-coupled receptor 19)
- HAND1 (heart and neural crest derivatives expressed 1)
- HIC1 (HIC ZBTB transcriptional repressor 1)
- HMMR (hyaluronan mediated motility receptor)
- HNF1A (HNF1 homeobox A)
- HOXA1 (homeobox A1)
- HOXC13 (homeobox C13)
- HSD3B1 (hydroxy-delta-5-steroid dehydrogenase, 3 beta- and steroid delta-isomerase 1)
- HSD3B2 (hydroxy-delta-5-steroid dehydrogenase, 3 beta- and steroid delta-isomerase 2)
- HTR4 (5-hydroxytryptamine receptor 4)
- ICOS (inducible T cell costimulator)
- IRS2 (insulin receptor substrate 2)
- JUNB (JunB proto-oncogene, AP-1 transcription factor subunit)
- KCNK7 (potassium two pore domain channel subfamily K member 7)
- KDF1 (keratinocyte differentiation factor 1)
- KLHL40 (kelch like family member 40)
- KLRB1 (killer cell lectin like receptor B1)
- LCN2 (lipocalin 2)
- LIPH (lipase H)
- LOXHD1 (lipoxygenase homology PLAT domains 1)
- LRRC26 (leucine rich repeat containing 26)
- LRRC69 (leucine rich repeat containing 69)
- LTB4R2 (leukotriene B4 receptor 2)
- MAGIX (MAGI family member, X-linked)
- MAP3K7CL (MAP3K7 C-terminal like)
- MAT1A (methionine adenosyltransferase 1A)
- MIDN (midnolin)
- MIR155HG (MIR155 host gene)
- NPB (neuropeptide B)
- NPSR1 (neuropeptide S receptor 1)
- NPY2R (neuropeptide Y receptor Y2)
- NRN1L (neuritin 1 like)
- NRTN (neurturin)
- NTS (neurotensin)
- OR2Y1 (olfactory receptor family 2 subfamily Y member 1)
- PDILT (protein disulfide isomerase like, testis expressed)
- PHF11 (PHD finger protein 11)
- PHLDA1 (pleckstrin homology like domain family A member 1)
- PLIN1 (perilipin 1)
- PLK3 (polo like kinase 3)
- PMIS2 (PMIS2 transmembrane protein)
- PNMT (phenylethanolamine N-methyltransferase)
- PRDM14 (PR/SET domain 14)
- PROP1 (PROP paired-like homeobox 1)
- PTPRCAP (protein tyrosine phosphatase receptor type C associated protein)
- PWWP4 (PWWP domain containing 4)
- QPRT (quinolinate phosphoribosyltransferase)
- RAB44 (RAB44, member RAS oncogene family)
- RAD51AP2 (RAD51 associated protein 2)
- RASEF (RAS and EF-hand domain containing)
- RNF17 (ring finger protein 17)
- RNF183 (ring finger protein 183)
- RPS13 (ribosomal protein S13)
- SAMD13 (sterile alpha motif domain containing 13)
- SCN4A (sodium voltage-gated channel alpha subunit 4)
- SCTR (secretin receptor)
- SERTAD1 (SERTA domain containing 1)
- SLC10A1 (solute carrier family 10 member 1)
- SLC16A8 (solute carrier family 16 member 8)
- SLC22A2 (solute carrier family 22 member 2)
- SLC30A8 (solute carrier family 30 member 8)
- SLC5A4 (solute carrier family 5 member 4)
- SPAG6 (sperm associated antigen 6)
- SPATA2L (spermatogenesis associated 2 like)
- SPP2 (secreted phosphoprotein 2)
- STK40 (serine/threonine kinase 40)
- STKLD1 (serine/threonine kinase like domain containing 1)
- STX11 (syntaxin 11)
- TAS1R2 (taste 1 receptor member 2)
- TMCO5A (transmembrane and coiled-coil domains 5A)
- TMEM139 (transmembrane protein 139)
- TMEM184A (transmembrane protein 184A)
- TOPORSLP (topoisomerase I binding, arginine and serine rich like, pseudogene)
- TRAV30 (T cell receptor alpha variable 30)
- TRAV34 (T cell receptor alpha variable 34)
- TRAV8-1 (T cell receptor alpha variable 8-1)
- TRAV8-3 (T cell receptor alpha variable 8-3)
- TRPM1 (transient receptor potential cation channel subfamily M member 1)
- TSHB (thyroid stimulating hormone subunit beta)
- TTC39DP (tetratricopeptide repeat domain 39D, pseudogene)
- VGF (VGF nerve growth factor inducible)
- XKR9 (XK related 9)
- YJEFN3 (YjeF N-terminal domain containing 3)
- ZFP57 (ZFP57 zinc finger protein)
